# CPC006 A375 6H-BRD-K02113016-44.4

Organism: Homo sapiens
Source: Enrichr library LINCS L1000 Chem Pert
Set type: genes differentially expressed after treatment with a drug or compound
Resource: https://clue.io/

Up-regulated or higher (18):
- AKT1 (AKT serine/threonine kinase 1)
- ANO1 (anoctamin 1)
- ANO2 (anoctamin 2)
- APOE (apolipoprotein E)
- APPBP2 (amyloid beta precursor protein binding protein 2)
- CARMIL1 (capping protein regulator and myosin 1 linker 1)
- EXOSC4 (exosome component 4)
- GNL3L (G protein nucleolar 3 like)
- ITPR2 (inositol 1,4,5-trisphosphate receptor type 2)
- KAZALD1 (Kazal type serine peptidase inhibitor domain 1)
- L1CAM (L1 cell adhesion molecule)
- MAP2K2 (mitogen-activated protein kinase kinase 2)
- MEIS3P1 (Meis homeobox 3 pseudogene 1)
- MSX1 (msh homeobox 1)
- NBR1 (NBR1 autophagy cargo receptor)
- NR4A3 (nuclear receptor subfamily 4 group A member 3)
- PMS2P5 (PMS1 homolog 2, mismatch repair system component pseudogene 5)
- ZSCAN32 (zinc finger and SCAN domain containing 32)

Down-regulated or lower (6):
- ADCY2 (adenylate cyclase 2)
- CD33 (CD33 molecule)
- CHM (CHM Rab escort protein)
- EGFR (epidermal growth factor receptor)
- HROB (homologous recombination factor with OB-fold)
- MELK (maternal embryonic leucine zipper kinase)
